acacetin-3849
Homo sapiens, Harmonizome dataset CMAP Signatures of Differentially Expressed Genes for Small Molecules

Set type: small molecule perturbation
Association: gene-small molecule associations by differential expression of gene following small molecule perturbation
Measurement: gene expression by microarray

Increased expression (99):
A4GALT, ABCB9, ABCC3, ABHD2, ACVR1B, AGAP2, AP2B1, ARVCF, ASIC1, ATN1, BMP8A, C1QL1, CDK16, CDK18, CELF3, CEP162, CHST3, CTIF, CUZD1, CYP2A6, DNM3, EML2, EN2, FADS2, FCN2,
FGF8, GLDC, GPRIN2, HS3ST1, ICOSLG, IDS, IFIT1, IFITM1, IFT27, IGHG1, IL1RN, INKA2, IRF8, IRS2, KHSRP, KIFC1, KLF13, KLK13, LATS1, LEFTY1, LILRB3, LLGL1, LY6G6C, MACF1, MAFF,
MAP2K7, MAPK11, MAPRE2, MINDY3, MIR9-1HG, MLLT10, MMP14, MYCNOS, MYL4, NOL12, OXCT2, PER2, PIGR, PIP5K1A, PKNOX1, POFUT1, PPARD, PRMT2, PTH1R, QTGAL, RAC3, RASAL2, RBM38, RFPL1S, RPGR,
RPS3A, SCNN1A, SERPINA10, SLC16A3, SLC28A1, SLCO4C1, SP1, SPEG, SRCAP, SRF, SRGN, SRRM2, ST3GAL4, ST6GAL1, STAT4, SVEP1, TGFA, THTPA, TNFRSF25, TRAF4, TRPC4, YY2, ZFYVE9, ZMIZ2

Decreased expression (98):
ACTL8, AKAP12, ALOX15, ANKRD2, ARPIN, ARR3, ARRB1, B3GNT4, BAG4, BHLHE41, BIRC7, C11orf21, C3, C4BPA, CALB2, CD48, CDKL3, CHM, CLN6, CNGB3, CTNNB1, CXADR, CYP4F11, DEFB126, DNMT3A,
EDC3, EIF2S3, EPHX2, ERCC5, ERN1, ERN2, ETNK2, GALK1, GPATCH2L, GSTA4, H1-5, H4C3, H4C4, H4C5, HOXD11, HPN, IFT54, IL22, INCENP, LRP5L, MAP4K2, MMP15, MMP3, MRPL52, MRPS18C,
MTA2, MTERF4, MTHFS, MUC3A, MYL11, NOCT, NXPH4, PACS1, PADI3, PARD6B, PCDHB8, PLCD1, PLEKHA2, PRAMEF11, PTCD2, QSER1, RNF122, RPL10L, RUNDC3B, SERPINF1, SHARPIN, SLC7A9, SPRR1B, SSR3, STARD5,
STARD8, STIM1, TAOK1, TBC1D19, TDRD1, TGFB1I1, TGFBR3, TLR2, TMEM158, TNFRSF13B, TUBA3C, UPK2, VASH1, VN1R1, WDR4, WFDC2, ZBTB44, ZFP37, ZNF141, ZNF446, ZNF747, ZNF76, ZSCAN2
